Gene set: BRD-K43620258_3,5-dichloro-2-hydroxy-N-(2-methoxy-5-phenylphenyl)benzenesulfonamide_CL34_6.0_h_80.0_um
Species: Homo sapiens
Database: Harmonizome dataset LINCS L1000 CMAP Signatures of Differentially Expressed Genes for Small Molecules
Set type: small molecule perturbation
Association: gene-small molecule associations by differential expression of gene following small molecule perturbation
Measurement: gene expression by L1000 assay

Increased expression (103):
TSG101, TMEM176A, BCL6, POLD4, RGS5, CFB, TMEM176B, SLC7A11, MMUT, CARS1, TMEM47, DUSP1, SLC7A5, GATM, DSE, LXN, PLVAP, ALDH1A3, NIBAN1, CFH, PLAAT3, PHGDH, AKT3, DST, NLRP2,
TPD52L1, AKR1C3, AKR1B10, MGP, RIPK2, ENPP2, NNMT, ABCG2, DKK1, TNFAIP2, ACKR3, AMIGO2, CLIC4, FOS, ABCA8, MT1F, SLC3A2, SERPINB9, CCN2, RPS4Y1, AKR1C1, GADD45A, CRIP1, FMO2, TJP2,
G0S2, NCK1, 1060P11.3, HERPUD1, SERPINE2, XBP1, C3, EPRS1, ITM2A, GRIA2, C1S, DDIT3, SULF1, CHAC1, PTGIS, CBS, TFPI2, DDIT4, MT1E, RARRES1, CAV1, ADH1B, PCK2, HTR2B, CD24,
NFIL3, P2RY14, WARS1, IGF1, SGK1, TSC22D3, TLK2, LPAR1, DCN, RFTN1, KRT18, S100P, MYO10, WTAP, ASNS, CLU, CAV2, EPAS1, AKR1C2, UPP1, GCLC, TIPARP, PTGDS, MTHFD2, ENPP1,
FHL2, PDGFRL, ALDH1A1

Decreased expression (47):
- AMPD2 (adenosine monophosphate deaminase 2)
- BCL11A (BCL11 transcription factor A)
- CANT1 (calcium activated nucleotidase 1)
- CDC25A (cell division cycle 25A)
- CDC42EP3 (CDC42 effector protein 3)
- CDK6 (cyclin dependent kinase 6)
- CEACAM5 (CEA cell adhesion molecule 5)
- CHCHD7 (coiled-coil-helix-coiled-coil-helix domain containing 7)
- CXADR (CXADR cell adhesion molecule)
- DIRAS3 (DIRAS family GTPase 3)
- DNAJB1 (DnaJ heat shock protein family (Hsp40) member B1)
- DPH2 (diphthamide biosynthesis 2)
- ENC1 (ectodermal-neural cortex 1)
- GALNT6 (polypeptide N-acetylgalactosaminyltransferase 6)
- HMG20B (high mobility group 20B)
- HSPA8 (heat shock protein family A (Hsp70) member 8)
- HSPH1 (heat shock protein family H (Hsp110) member 1)
- IGKC (immunoglobulin kappa constant)
- IGL (immunoglobulin lambda locus)
- IL13RA2 (interleukin 13 receptor subunit alpha 2)
- IL17RB (interleukin 17 receptor B)
- LEF1 (lymphoid enhancer binding factor 1)
- LRP4 (LDL receptor related protein 4)
- MFSD12 (major facilitator superfamily domain containing 12)
- MYB (MYB proto-oncogene, transcription factor)
- NARF (nuclear prelamin A recognition factor)
- NT5DC2 (5'-nucleotidase domain containing 2)
- P4HA1 (prolyl 4-hydroxylase subunit alpha 1)
- PAICS (phosphoribosylaminoimidazole carboxylase and phosphoribosylaminoimidazolesuccinocarboxamide synthase)
- PCSK1N (proprotein convertase subtilisin/kexin type 1 inhibitor)
- PDPN (podoplanin)
- PF4 (platelet factor 4)
- POLR2L (RNA polymerase II, I and III subunit L)
- PPBP (pro-platelet basic protein)
- PROM1 (prominin 1)
- PUDP (pseudouridine 5'-phosphatase)
- S100A7 (S100 calcium binding protein A7)
- S100A9 (S100 calcium binding protein A9)
- SHB (SH2 domain containing adaptor protein B)
- SLC2A3 (solute carrier family 2 member 3)
- TFAP2B (transcription factor AP-2 beta)
- TFRC (transferrin receptor)
- TMEM45A (transmembrane protein 45A)
- TRIM2 (tripartite motif containing 2)
- TUBA4A (tubulin alpha 4a)
- TYRP1 (tyrosinase related protein 1)
- XIST (X inactive specific transcript)
